LJP009 HCC515 24H-KIN001-055-10
Homo sapiens, Enrichr library LINCS L1000 Chem Pert

Set type: genes differentially expressed after treatment with a drug or compound
Resource: https://clue.io/

Up-regulated or higher (68):
ABHD4, ACKR3, ADAM9, AKR1B10, AKR1C1, AKR1C2, AKR1C3, ALDH1A1, ALDH3A1, ALDH3A2, ATP9A, CAPN1, CASP7, CCDC92, CLDN7, CLU, CYP4B1, EPHX1, FGG, FHL1, FLNA, FXYD2, FXYD3, G6PD, GAB2,
GALNT14, GCLM, GPX2, GPX3, H2BC5, HMOX1, HTATIP2, IDH1, IMPA2, KDELR1, LDOC1, MEIS3P1, MMP7, MUC1, MUC4, NNMT, NQO1, NRP1, P4HTM, PDZK1IP1, PEG3, PGD, PLCB1, PLD3, PSAP,
RBPMS, RHOA, SERPINA1, SLC7A11, SPP1, SQSTM1, TACC1, TACSTD2, TALDO1, TKT, TRIM16, TSC22D3, TXNRD1, UCHL1, UGDH, VAT1, WFDC2, YBX3

Down-regulated or lower (65):
USP1, DKK1, HSPA2, PDE4B, PHLDA2, CDK4, SPRY2, UAP1, PDLIM1, SFRP1, CXCL14, DTL, RGS2, SOX10, AUTS2, RUBCNL, PLAUR, CD24, IER3, GLIPR1, TSPAN5, KRT5, PLEK2, PCDH9, MYBL1,
PRKAG2, LTF, ARG1, AZGP1, PTX3, DUSP6, PTPRZ1, CHIC2, GINS2, TUBA4A, TFAP2A, VSNL1, TRIM2, SLC16A1, NFIB, MOXD1, GPR37, PHLDA1, PRSS3, MAP7, FABP7, EPB41L4B, PNP, FOSL1, MARCKSL1,
KRT6B, ZFP36L1, SERPINB5, HLA-DQA1, GPM6B, TEX30, SOX9, ARL4C, CXCL12, NBL1, CCND2, H2BC8, CXCL8, PTGDS, NPTX1
